Organism: Homo sapiens
Source: Harmonizome dataset CMAP Signatures of Differentially Expressed Genes for Small Molecules
Set type: small molecule perturbation
Association: gene-small molecule associations by differential expression of gene following small molecule perturbation
Measurement: gene expression by microarray

Increased expression (97):
- PARD6B (par-6 family cell polarity regulator beta)
- MRPS18C (mitochondrial ribosomal protein S18C)
- PTPN22 (protein tyrosine phosphatase non-receptor type 22)
- GNRHR (gonadotropin releasing hormone receptor)
- KDM5A (lysine demethylase 5A)
- STAT5B (signal transducer and activator of transcription 5B)
- FBXW4P1 (F-box and WD repeat domain containing 4 pseudogene 1)
- RASAL2 (RAS protein activator like 2)
- PRB3 (proline rich protein BstNI subfamily 3)
- SLC9A7 (solute carrier family 9 member A7)
- DNAJB12 (DnaJ heat shock protein family (Hsp40) member B12)
- ZMIZ2 (zinc finger MIZ-type containing 2)
- CLCN7 (Cl-/H+ antiporter 7)
- SPTBN1 (spectrin beta, non-erythrocytic 1)
- TOR4A (torsin family 4 member A)
- KCNAB2 (potassium voltage-gated channel subfamily A regulatory beta subunit 2)
- CEACAM6 (CEA cell adhesion molecule 6)
- PDE6B (phosphodiesterase 6B)
- INPP5J (inositol polyphosphate-5-phosphatase J)
- MBNL2 (muscleblind like splicing regulator 2)
- MLX (MAX dimerization protein MLX)
- IFI27 (interferon alpha inducible protein 27)
- RAB6A (RAB6A, member RAS oncogene family)
- SLN (sarcolipin)
- JADE1 (jade family PHD finger 1)
- CAV2 (caveolin 2)
- GPR153 (G protein-coupled receptor 153)
- MMP19 (matrix metallopeptidase 19)
- KRT32 (keratin 32)
- DNMT3A (DNA methyltransferase 3 alpha)
- LILRB3 (leukocyte immunoglobulin like receptor B3)
- OR2B6 (olfactory receptor family 2 subfamily B member 6)
- PGAP1 (post-GPI attachment to proteins inositol deacylase 1)
- TSC22D2 (TSC22 domain family member 2)
- ZNF202 (zinc finger protein 202)
- MAN1A2 (mannosidase alpha class 1A member 2)
- PSMD9 (proteasome 26S subunit, non-ATPase 9)
- POLR1HASP (POLR1H antisense, pseudogene)
- FHL1 (four and a half LIM domains 1)
- ATOSB (atos homolog B)
- NEB (nebulin)
- TTC38 (tetratricopeptide repeat domain 38)
- SCAND2P (SCAN domain containing 2 pseudogene)
- CRTC1 (CREB regulated transcription coactivator 1)
- VIPR1 (vasoactive intestinal peptide receptor 1)
- ERCC6 (ERCC excision repair 6, chromatin remodeling factor)
- IGHG1 (immunoglobulin heavy constant gamma 1 (G1m marker))
- PDLIM5 (PDZ and LIM domain 5)
- ETV7 (ETS variant transcription factor 7)
- KCNA5 (potassium voltage-gated channel subfamily A member 5)
- CFAP45 (cilia and flagella associated protein 45)
- RND1 (Rho family GTPase 1)
- DDR1-DT (DDR1 divergent transcript)
- TK2 (thymidine kinase 2)
- RNF43 (ring finger protein 43)
- PCDHA9 (protocadherin alpha 9)
- KREMEN2 (kringle containing transmembrane protein 2)
- GRIK5 (glutamate ionotropic receptor kainate type subunit 5)
- TAS2R1 (taste 2 receptor member 1)
- IFI6 (interferon alpha inducible protein 6)
- MBNL3 (muscleblind like splicing regulator 3)
- TESC (tescalcin)
- PI4K2A (phosphatidylinositol 4-kinase type 2 alpha)
- ARHGAP35 (Rho GTPase activating protein 35)
- EWSR1 (EWS RNA binding protein 1)
- SAXO6 (stabilizer of axonemal microtubules 6)
- PLIN2 (perilipin 2)
- CEP250 (centrosomal protein 250)
- STK24 (serine/threonine kinase 24)
- A2M (alpha-2-macroglobulin)
- WWP2 (WW domain containing E3 ubiquitin protein ligase 2)
- PIK3CD (phosphatidylinositol-4,5-bisphosphate 3-kinase catalytic subunit delta)
- ZNF224 (zinc finger protein 224)
- ELP6 (elongator acetyltransferase complex subunit 6)
- CHKB (choline kinase beta)
- ZSCAN2 (zinc finger and SCAN domain containing 2)
- VPS9D1 (VPS9 domain containing 1)
- HYI (hydroxypyruvate isomerase (putative))
- ANGEL2 (angel homolog 2)
- B3GNT4 (UDP-GlcNAc:betaGal beta-1,3-N-acetylglucosaminyltransferase 4)
- PEX16 (peroxisomal biogenesis factor 16)
- KCTD7 (potassium channel tetramerization domain containing 7)
- PTGDS (prostaglandin D2 synthase)
- RXRB (retinoid X receptor beta)
- CHST5 (carbohydrate sulfotransferase 5)
- LPCAT3 (lysophosphatidylcholine acyltransferase 3)
- VASH2 (vasohibin 2)
- ICA1 (islet cell autoantigen 1)
- ENO2 (enolase 2)
- ZNF701 (zinc finger protein 701)
- NR0B2 (nuclear receptor subfamily 0 group B member 2)
- DBF4B (DBF4B-CDC7 kinase regulatory subunit)
- RGS20 (regulator of G protein signaling 20)
- AKR1C1 (aldo-keto reductase family 1 member C1)
- ARHGEF11 (Rho guanine nucleotide exchange factor 11)
- NXPE3 (neurexophilin and PC-esterase domain family member 3)
- PPP2R1B (protein phosphatase 2 scaffold subunit Abeta)

Decreased expression (100):
- ACVR2B (activin A receptor type 2B)
- ALG12 (ALG12 alpha-1,6-mannosyltransferase)
- ANXA2P3 (annexin A2 pseudogene 3)
- ARID3B (AT-rich interaction domain 3B)
- ARRB1 (arrestin beta 1)
- ATP13A2 (ATPase cation transporting 13A2)
- AUH (AU RNA binding methylglutaconyl-CoA hydratase)
- B3GNT3 (UDP-GlcNAc:betaGal beta-1,3-N-acetylglucosaminyltransferase 3)
- BBC3 (BCL2 binding component 3)
- C14orf93 (chromosome 14 open reading frame 93)
- CAPG (capping actin protein, gelsolin like)
- CCDC85C (coiled-coil domain containing 85C)
- CCDC88C (coiled-coil and HOOK domain protein 88C)
- CCNO (cyclin O)
- CCT6B (chaperonin containing TCP1 subunit 6B)
- CD79B (CD79b molecule)
- CDK3 (cyclin dependent kinase 3)
- CDKL3 (cyclin dependent kinase like 3)
- CHAC1 (ChaC glutathione specific gamma-glutamylcyclotransferase 1)
- CLK1 (CDC like kinase 1)
- CNNM1 (cyclin and CBS domain divalent metal cation transport mediator 1)
- CRABP1 (cellular retinoic acid binding protein 1)
- CRY2 (cryptochrome circadian regulator 2)
- CTSF (cathepsin F)
- CUL9 (cullin 9)
- DAGLA (diacylglycerol lipase alpha)
- DIP2A (DIP2 acetate--CoA ligase A)
- ELAVL3 (ELAV like RNA binding protein 3)
- EXD3 (exonuclease 3'-5' domain containing 3)
- F2R (coagulation factor II thrombin receptor)
- FAAP24 (FA core complex associated protein 24)
- FMO4 (flavin containing dimethylaniline monoxygenase 4)
- FRS2 (fibroblast growth factor receptor substrate 2)
- GATA4 (GATA binding protein 4)
- GNL1 (G protein nucleolar 1)
- GPX2 (glutathione peroxidase 2)
- GRB7 (growth factor receptor bound protein 7)
- GSTCD (glutathione S-transferase C-terminal domain containing)
- GSTM4 (glutathione S-transferase mu 4)
- GUCY1B2 (guanylate cyclase 1 soluble subunit beta 2 (pseudogene))
- H4C4 (H4 clustered histone 4)
- HDAC7 (histone deacetylase 7)
- HPN (hepsin)
- IDI2-AS1 (IDI2 antisense RNA 1)
- IL17RA (interleukin 17 receptor A)
- KIAA0319L (KIAA0319 like)
- LIF (LIF interleukin 6 family cytokine)
- LIME1 (Lck interacting transmembrane adaptor 1)
- LINC00115 (long independently transcribed non-coding RNA 115)
- LOC202181
- LRCH1 (leucine rich repeats and calponin homology domain containing 1)
- LRIG1 (leucine rich repeats and immunoglobulin like domains 1)
- LZTS3 (leucine zipper tumor suppressor family member 3)
- MATK (megakaryocyte-associated tyrosine kinase)
- MBTPS2 (membrane bound transcription factor peptidase, site 2)
- MTERF4 (mitochondrial transcription termination factor 4)
- NBAS (NBAS subunit of NRZ tethering complex)
- NNAT (neuronatin)
- NUP62CL (nucleoporin 62 C-terminal like)
- OSGIN1 (oxidative stress induced growth inhibitor 1)
- OVGP1 (oviductal glycoprotein 1)
- PCDH12 (protocadherin 12)
- PIM2 (Pim-2 proto-oncogene, serine/threonine kinase)
- PLEKHA6 (pleckstrin homology domain containing A6)
- POLL (DNA polymerase lambda)
- POMT2 (protein O-mannosyltransferase 2)
- PRODH (proline dehydrogenase 1)
- PRRG2 (proline rich and Gla domain 2)
- PTDSS2 (phosphatidylserine synthase 2)
- RAD54L2 (RAD54 like 2)
- RGS2 (regulator of G protein signaling 2)
- RHBDD3 (rhomboid domain containing 3)
- RHBG (Rh family B glycoprotein)
- RIGI (RNA sensor RIG-I)
- S100A9 (S100 calcium binding protein A9)
- SERPINE2 (serpin family E member 2)
- SLC17A5 (solute carrier family 17 member 5)
- SLIT2 (slit guidance ligand 2)
- SMPD2 (sphingomyelin phosphodiesterase 2)
- SPTLC3 (serine palmitoyltransferase long chain base subunit 3)
- SYCP2 (synaptonemal complex protein 2)
- TCHH (trichohyalin)
- TEP1 (telomerase associated protein 1)
- TFAP4 (transcription factor AP-4)
- THBS3 (thrombospondin 3)
- TIMM50 (translocase of inner mitochondrial membrane 50)
- TNS2 (tensin 2)
- TPCN1 (two pore segment channel 1)
- TRAPPC14 (trafficking protein particle complex subunit 14)
- TRMT2A (tRNA methyltransferase 2A)
- TSC22D4 (TSC22 domain family member 4)
- TTC33 (tetratricopeptide repeat domain 33)
- TUBA3C (tubulin alpha 3c)
- USP27X (ubiquitin specific peptidase 27 X-linked)
- YY2 (YY2 transcription factor)
- ZBTB48 (zinc finger and BTB domain containing 48)
- ZFHX3 (zinc finger homeobox 3)
- ZNF141 (zinc finger protein 141)
- ZNF205 (zinc finger protein 205)
- ZNF747 (zinc finger protein 747)

Gene set: isopropamide iodide-6781
